# CPC006 SW948 6H-ski ii-40.0

Organism: Homo sapiens
Source: Enrichr library LINCS L1000 Chem Pert
Set type: genes differentially expressed after treatment with a drug or compound
Resource: https://clue.io/

Up-regulated or higher (66):
- PPFIBP2 (PPFIB scaffold protein 2)
- COCH (cochlin)
- ACTL7A (actin like 7A)
- CRBN (cereblon)
- GTPBP8 (GTP binding protein 8)
- CHN2 (chimerin 2)
- ARHGAP28 (Rho GTPase activating protein 28)
- CA14 (carbonic anhydrase 14)
- P2RY2 (purinergic receptor P2Y2)
- TACC2 (transforming acidic coiled-coil containing protein 2)
- TRIM13 (tripartite motif containing 13)
- PKP3 (plakophilin 3)
- JUN (Jun proto-oncogene, AP-1 transcription factor subunit)
- FRMPD1 (FERM and PDZ domain containing 1)
- GRM4 (glutamate metabotropic receptor 4)
- STX1A (syntaxin 1A)
- ATP6V0E1 (ATPase H+ transporting V0 subunit e1)
- HTR5A (5-hydroxytryptamine receptor 5A)
- CDHR1 (cadherin related family member 1)
- CBLL1 (Cbl proto-oncogene like 1)
- PRKAG2 (protein kinase AMP-activated non-catalytic subunit gamma 2)
- SNCA (synuclein alpha)
- CREB1 (cAMP responsive element binding protein 1)
- RPA2 (replication protein A2)
- ITPR1 (inositol 1,4,5-trisphosphate receptor type 1)
- CCL25 (C-C motif chemokine ligand 25)
- RBCK1 (RANBP2-type and C3HC4-type zinc finger containing 1)
- C5 (complement C5)
- ERLIN1 (ER lipid raft associated 1)
- PLCE1 (phospholipase C epsilon 1)
- GRK6 (G protein-coupled receptor kinase 6)
- DHX9 (DExH-box helicase 9)
- PAX4 (paired box 4)
- PLS1 (plastin 1)
- EDEM2 (ER degradation enhancing alpha-mannosidase like protein 2)
- ASRGL1 (asparaginase and isoaspartyl peptidase 1)
- NOS2 (nitric oxide synthase 2)
- EDA (ectodysplasin A)
- COLGALT2 (collagen beta(1-O)galactosyltransferase 2)
- GAP43 (growth associated protein 43)
- APOE (apolipoprotein E)
- AASS (aminoadipate-semialdehyde synthase)
- INPP5B (inositol polyphosphate-5-phosphatase B)
- PATJ (PATJ crumbs cell polarity complex component)
- IDH3A (isocitrate dehydrogenase (NAD(+)) 3 catalytic subunit alpha)
- ACSF2 (acyl-CoA synthetase family member 2)
- GNAT1 (G protein subunit alpha transducin 1)
- HTR3A (5-hydroxytryptamine receptor 3A)
- DNAH3 (dynein axonemal heavy chain 3)
- VIPAS39 (VPS33B interacting protein, apical-basolateral polarity regulator, spe-39 homolog)
- CCDC144A (coiled-coil domain containing 144A)
- GFUS (GDP-L-fucose synthase)
- PPIA (peptidylprolyl isomerase A)
- ADRA1A (adrenoceptor alpha 1A)
- LOX (lysyl oxidase)
- CD55 (CD55 molecule (Cromer blood group))
- ARID4B (AT-rich interaction domain 4B)
- SYNGR3 (synaptogyrin 3)
- KDM5B (lysine demethylase 5B)
- ADD3 (adducin 3)
- KCNJ5 (potassium inwardly rectifying channel subfamily J member 5)
- DECR2 (2,4-dienoyl-CoA reductase 2)
- PDE4DIP (phosphodiesterase 4D interacting protein)
- ADH5 (alcohol dehydrogenase 5 (class III), chi polypeptide)
- CCKAR (cholecystokinin A receptor)
- ASB4 (ankyrin repeat and SOCS box containing 4)

Down-regulated or lower (34):
- ADCK2 (aarF domain containing kinase 2)
- AIPL1 (AIP like 1 HSP90 co-chaperone)
- ASAH1 (N-acylsphingosine amidohydrolase 1)
- ASF1B (anti-silencing function 1B histone chaperone)
- BATF (basic leucine zipper ATF-like transcription factor)
- BDH2 (3-hydroxybutyrate dehydrogenase 2)
- BIN1 (bridging integrator 1)
- C6orf62 (chromosome 6 open reading frame 62)
- CACNB1 (calcium voltage-gated channel auxiliary subunit beta 1)
- CBFA2T2 (CBFA2/RUNX1 partner transcriptional co-repressor 2)
- CCL5 (C-C motif chemokine ligand 5)
- CIB2 (calcium and integrin binding family member 2)
- DOCK2 (dedicator of cytokinesis 2)
- DPYD (dihydropyrimidine dehydrogenase)
- DSG2 (desmoglein 2)
- EHMT1 (euchromatic histone lysine methyltransferase 1)
- EML3 (EMAP like 3)
- ERBB3 (erb-b2 receptor tyrosine kinase 3)
- ESRRA (estrogen related receptor alpha)
- FGFR2 (fibroblast growth factor receptor 2)
- GNB5 (G protein subunit beta 5)
- GOLPH3L (golgi phosphoprotein 3 like)
- GTSE1 (G2 and S-phase expressed 1)
- HFE (homeostatic iron regulator)
- KNOP1 (lysine rich nucleolar protein 1)
- NUDT7 (nudix hydrolase 7)
- PHKB (phosphorylase kinase regulatory subunit beta)
- POLG2 (DNA polymerase gamma 2, accessory subunit)
- PSMC6 (proteasome 26S subunit, ATPase 6)
- PUM2 (pumilio RNA binding family member 2)
- RACK1 (receptor for activated C kinase 1)
- TERF2IP (TERF2 interacting protein)
- ZNF10 (zinc finger protein 10)
- ZNF862 (zinc finger protein 862)
